BRD-K02708799_GSK-1059615_HT29_24_h_3.33_um
Homo sapiens, Harmonizome dataset LINCS L1000 CMAP Signatures of Differentially Expressed Genes for Small Molecules

Set type: small molecule perturbation
Association: gene-small molecule associations by differential expression of gene following small molecule perturbation
Measurement: gene expression by L1000 assay

Increased expression (310):
1060P11.3, ABCC3, ACBD3, ACKR3, ADD3, AHCYL2, AKAP12, AKR1C3, AMACR, AMDHD2, ANKRD10, ANKRD36B, ANXA5, ARL6IP5, ARMCX1, ARMCX2, ASAP2, ASPN, ATP2B1, ATP6V0E1, ATP9A, AZGP1, BASP1, BAZ2B, BBIP1,
BEX1, BEX3, BHLHE41, BIK, BNIP3L, BTG1, C14orf132, C1orf115, C1RL, C2CD5, CACNA2D2, CAMK2N1, CAPG, CAPN3, CCDC92, CCNG2, CD24, CD44, CD55, CD9, CDH1, CDH3, CDK19, CDKN1C, CDKN2C,
CEACAM5, CEACAM6, CEACAM7, CELF2, CERK, CFB, CFTR, CHIC2, CKB, CLCA1, CLCN3, CLGN, CLIC5, CP, CPNE1, CRELD2, CRISP3, CST3, CTBP2, CTSA, CTSB, CTSG, CTSK, CX3CL1, CXCL14,
CYFIP2, DAPK1, DCLK1, DDX3Y, DEFB1, DEPP1, DHRS7, DKK3, DLK1, DNAJB2, DNAJC12, DYNLRB1, EDN1, EFNA1, ERBB2, ERBB3, ETNK1, EYA1, FABP4, FABP5, FAM110B, FAM114A1, FCGBP, FHL1, FOLR1,
FOXN3, FOXO4, FSTL1, FXYD2, GABARAP, GCC2, GLS, GNAS, GOLGA8A, GOLPH3L, GPNMB, GPR137B, GRN, GSN, GSTM3, H1-2, H2AC6, H2BC5, HBP1, HCP5, HDAC6, HERC6, HLA-B, HLA-DQA1, HLA-E,
HLA-F, HLA-G, HOOK2, HOXA5, HSD17B11, HSPA2, IDS, IFI27, IFI44L, IFI6, IFITM1, IGBP1, IGFBP4, IGFBP7, IGKC, IL17RB, IRF9, IRS2, ISG15, JUP, KDM5A, KDM5B, KDM5D, KLHL24, KRT18,
KRT20, LAPTM4B, LEFTY1, LETMD1, LGALS3, LGALS3BP, LGR5, LRRC8D, LXN, LYZ, MAGED1, MAGED2, MAMLD1, MAP2K5, MAPT, MARCKS, MARCKSL1, MAST2, MFAP2, MFAP5, MINDY1, MLF1, MMP12, MSRB2, MTSS1,
MTUS1, MVP, MXI1, MXRA5, MYO1D, MYO6, N4BP2L2, NDRG1, NEDD9, NIPSNAP1, NOP53, NPC2, NPIPB3, NRIP1, NUPR1, OLFM4, ORAI3, OSBPL10, OXTR, PAN2, PBLD, PBXIP1, PCCA, PCMTD2, PCP4,
PDCD4, PDZK1IP1, PEG3, PELI2, PHF20, PHYH, PIK3IP1, PIM1, PIP5K1B, PLAAT3, PLCB4, PLEKHA5, PNKP, PNMA2, PNRC1, PRAME, PROM1, PRUNE2, PSMB8, PTGER4, PTN, PTPRK, QARS, QPCT, QPRT,
RAB40B, RAB4A, RABAC1, RABGAP1L, RALGDS, RAP1GAP, RARRES1, RBP1, RBP4, RETREG1, RGS5, RHOBTB1, RHOQ, RNASE4, RPL31, RPS4Y1, RSRP1, S100P, SAT1, SCAND1, SEL1L3, SELENOP, SEMA3C, SERPINB1, SFRP4,
SH3BGRL, SH3YL1, SIDT2, SLC24A3, SLC2A10, SLC35E2B, SLC3A1, SLC6A8, SLPI, SNHG32, SNX11, SOX4, SPATA20, SPINK1, SPINT2, SQSTM1, ST6GALNAC2, STK26, STXBP1, SYNE2, TARBP1, TCF4, TFPI, TGFBR3, TGM2,
TMC5, TMEM59, TMSB15A, TNFSF10, TNNC1, TNS1, TOX, TOX3, TPM2, TPP1, TRIM2, TRIM22, TRIM8, TSC22D1, TSPAN31, TSPAN8, TSPO, TST, TTC3, TUBA1A, TWIST1, TXNIP, UCP2, VAT1, VIM,
VWA5A, WDR45, WDTC1, WLS, XYLT1, YPEL5, ZHX2, ZKSCAN1, ZMYND8, ZNF274

Decreased expression (223):
DTL, FOSL1, DLC1, TGFA, ALDH1A3, GZMK, HOXB7, DDX39A, SFRP1, DLGAP5, RRM1, TGFB1, UPP1, THAP11, MYCBP, SHCBP1, RND3, S100A9, SHB, PLAU, THBS1, COTL1, PRKAG2, NEK2, SPRR3,
ECT2, JMJD6, MCFD2, KPNA2, FLRT2, COPS7A, CDC25A, HAT1, ID3, FEN1, HPRT1, ANXA10, KLK6, RAB5C, ADH1B, MKI67, MCM3, AKR1C1, TRBC1, KLHL7, PCNA, FGL2, THY1, STK17A, SEPHS1,
PSMD12, YKT6, SLC2A5, GYG1, CAV1, DHFR, TFAM, MAD2L1, DHRS2, MYBL2, CDK1, CCNE2, SERPINA6, PSME2, CDC6, AKR1C2, CENPN, NTS, HLA-DQB1, KLK10, MRPS12, GINS1, PEA15, FKBP5, CHEK2,
NR2F2, SNRPG, MRTO4, CENPU, LEF1, RBM47, CDCA3, MAL, NME1, CCDC86, POLE2, SLC20A1, ZWINT, EREG, OIP5, NKX3-1, KLK11, RRS1, ENC1, EIF1AX, SUV39H1, HOPX, ATG3, CDC42, BIRC5,
ATAD2, AKR7A3, UBE2C, GINS2, HIGD1A, NR3C1, TIAM1, TMEM158, ODC1, NAMPT, KRT13, TFRC, USP14, ABCE1, WNT5A, CHEK1, DUSP5, FN1, CTNNAL1, PSTPIP2, NEFH, EFEMP1, IGLL1, CSRP2, GJA1,
PPIF, G0S2, ACP3, STK10, COL5A2, SERTAD2, DKK1, AURKA, CCNA2, DDX10, CKS1B, NOC3L, IPO5, DNAJC9, CEP55, POSTN, ELK3, TYMS, CCND2, KIF20A, TAGLN, TUBB2A, CPE, PRKCH, TCIM,
FSCN1, RRP1B, ELOVL5, BOP1, AGTR1, PHLDA1, NUP85, EMP1, SLN, PLK1, ATF5, RAD51, PFN2, SKIC8, ADM, KCTD12, RPA3, LTF, IGFBP5, TMPO, GATA3, MYO1B, SRSF3, SMC2, C7,
TIPIN, GLIPR1, SRM, TNFRSF21, MCM4, CENPA, FOXM1, MCM6, JPT1, CDKN3, HMGB2, ZDHHC6, HSPA14, STEAP1, TRIP13, LPAR1, SLC7A5, PBK, DPT, CSTA, LBR, PDLIM1, RFC3, CXCL12, CDC20,
SGCB, MCM10, SCG5, STC1, NAT1, SPC25, FAS, RRM2, AMMECR1, PXMP2, PNO1, ESRP1, COG2, C1QBP, CYTL1, DONSON, CD36, PDE4B, TF, XIST, PAICS, EBP, GRWD1
